Set: Endoplasmic Reticulum Protein Composition PMID16615899
Species: Homo sapiens
Database: Enrichr library HDSigDB Human 2021
Study: PMID:16615899
Set type: gene signatures collected for Huntington's disease research
Resource: https://www.hdinhd.org/

Genes (221):
RPLP0P6, FKBP8, SLC38A3, CAND1, CYP4F3, TMED2, SND1, EEF2, RPLP0, CYP4F2, RPL8, ATP2A2, EEF1A1P5, TDO2, CYP2D6, UGT3A1, PM20D1, CYP51A1, RTRAF, ARL6IP5, EBP, SURF4, CES3, PON1, ANXA6,
CYP2A7, DHCR24, C4B, CCT4, FGA, ASPDH, CAPZA2, PCYOX1, SLCO1B3, SCARB1, CYP2C9, EEF1A1, DHRS1, HAGH, RAB14, TMT1A, SEC61B, CTNND1, RPL27, FGB, CALU, HPX, RAB4B, HSP90B1, CCT6B,
UGT3A2, CYB5A, PZP, CNPY2, HSP90B2P, CYP3A43, RDH16, POR, EIF2S1, RPSA, MTTP, CYP2C19, HSD3B1, HSD17B7, ACSL1, SERBP1, PRKCSH, RPS16, RPS3, HSD17B13, DPP4, REEP6, SLC2A2, SEC24A, COPA,
CYP4V2, BTF3L4, CYP2F1, EIF2S3B, DYNLL1, CAPRIN1, PRDX4, CTSV, UGT2B11, CYP7B1, UGT2B15, CFL1, ACTR3, RAB10, HSD17B11, HM13, RPS15, UGT2B28, HSD11B1, RPS13, FIS1, RAB8A, YBX1, GANAB, CYP2C18,
PRDX2, ME1, AMDHD1, RPL6, RHOA, ARPC3, CES1, RPL30, TECR, EIF2S3, SERPINA3, ACSL5, DNAJC3, SLCO1B1, FAAH, HGD, UGT2B10, CES1P1, PABPC1, GLUL, GNA11, AADAC, ERAP1, CRIP2, ATL3,
CYP2A13, C4B_2, GNAO1, SLCO1A2, HSD17B12, PA2G4, FMO1, CYP2C23P, SLC27A5, SLCO1B7, MYO1B, UGT2B7, FGG, SLC27A2, LMAN1, UGT2B17, ALDOB, UGT2B4, CYP2D7, MCFD2, CRYZ, PRDX1, H6PD, SRP72, PDZK1P1,
VAPA, DNAJA1, EHD1, CTSL, CYP2E1, TMED9, HACD3, EPHX1, CCT2, UBXN4, RPL13A, SELENOF, PTBP1, G3BP1, CYP4F12, RPN2, UGGT1, CYP4A11, CAPZA1, ARPC4, LMAN2, CYP3A5, RAB4A, RPS8, EIF4G1,
CYP2F2P, RPS11, NSDHL, C4A, RAB11B, AGPAT2, HSD3B2, IRGM, HSD17B2, CYP4A22, TMED7, RAB21, PABPC3, SEC24D, RPL9, RPL36, RPL31, PABPC4, ELOVL2, RAB35, COMT, RDX, GPD1, CYP4F11, RPSA2,
SERPINA1, EEF1A2, GC, LASP1, NUCLEOLIN, TCP1, TOR1AIP2, BCAP31, TMT1B, ETF1, FMO5, ARF1, TMED7-TICAM2, PDZK1, CYP2A6, CANX, NPM1, RPL5, ENTPD5, TMX2, TMED10
